Set: Euchromatic L1S Screens L1 GSE95374 1
Species: Homo sapiens
Database: Enrichr library RNAseq Automatic GEO Signatures Human
Study: GSE95374
Set type: genes differentially expressed between conditions of a GEO RNA-seq study

Up-regulated or higher (250):
ABCA1, AC068533.7, AC069513.1, AC136612.1, ADAM19, ADD3, ADH5, AFF1, AFF2, AFF3, AIF1L, AKAP13, ALG1L1P, ANGPTL4, ANKRD17, ANKRD20A17P, ANXA1, ANXA5, APH1B, ARL4A, ARLN, ARRDC4, ART5, BLTP1, BMP2,
BMP2K, BNIP3L, BST2, C12orf56, CABLES1, CAPN12, CBR4, CCNA2, CCNG2, CCNI, CD80, CD93, CDC42BPA, CDCP1, CDH8, CENPC, CENPE, CENPU, CEP44, CH17-472G23.4, CHST3, CLCN3, CLCNKB, CLEC4D, CLTCL1,
CNOT6L, COL15A1, COL4A2, COL4A6, COL6A4P1, COX6B2, CPXM1, CREM, CYP2F1, CYP2F2P, CYP3A5, DCAF6, DDI2, DDX53, DENND4A, DEPP1, DNAH3, DSG1, EIF4E, ERBB3, EXOC3L4, EXOSC9, FAM178B, FAM241A, FBXL20,
FBXO8, FBXW7, FNIP2, FOXA3, FRYL, G3BP2, GATB, GCNT2, GOLGA6L9, GPATCH2L, GPR160, GRAP2, GRSF1, GTF2IP12, GTF2IP4, GUCY1B2, GXYLT2, H2AZ1, HERC2P3, HIP1, HNRNPD, HOMER3, HOXC4, HPF1, HSPA4L,
HSPB7, ID2, IFNLR1, IGDCC3, IGFBP6, IL17RD, ING2, ITGAM, JADE1, JAK2, KCNMB3, KLF6, KLHL8, KREMEN1, KRT16, KRT16P1, KRT16P2, LAMA5, LAMB1, LAMTOR3, LARP1B, LBH, LIN54, LITAF, LRBA,
LRRC37A6P, LRRC8C, LRRFIP1P1, MAD2L1, MAML3, MAN1A1, MAP10, MAP7, MAPK4, MCUB, MET, METAP1, MICALL2, MMP23B, MOB1B, MOV10L1, MSMO1, MUC4, MXRA8, NAA15, NDN, NDRG4, NDUFC1, NEB, NEK1,
NICOL1, NOAZFP, NOTCH3, NRN1, NUP54, NYNRIN, ODCP, OSTC, P4HA1, PALM3, PANX2, PAQR5, PAX4, PDCD4, PHF6, PLA2G12A, PLIN2, PLK4, PPARA, PPM1H, PPM1K, PPM1M, PPP1R3G, PPP3CA, PRKAR2B,
PSAP, PSTK, PTCHD3P3, PUDP, PURG, RABAC1, RAPGEF2, RAPGEF3, RASEF, RBM20, RFC1, RFTN2, RHOBTB3, RP11-162P23.2, RP11-762I7.5, RP11-822E23.6, RPL34, RPS3A, RUFY3, SAT1, SCAND3, SCLT1, SCOC, SEC24B, SEMA3D,
SEPTIN11, SGK1, SH3KBP1, SH3YL1, SLC10A7, SLC18A2, SLC46A3, SLC9A4, SMARCA5, SNAPC3, SNX19, SNX25, SPECC1L-ADORA2A, SPOCD1, SSPOP, STAB1, SULT1A4, TAF7, TAPBPL, TDRD12, TDRD5, TFAP2A, TFPI, TGFBR3, TIGD7,
TMEM135, TMEM245, TMEM25, TMPRSS3, TNNI3, TRAK2, TTBK2, TULP2, TXNDC16, UBE2D3, UBE2Q2P2, VPS13D, WDFY3, WHRN, WNK4, YTHDC1, ZAP70, ZGRF1, ZNF138, ZNF331, ZNF506, ZNF525, ZNF528, ZNF551, ZNF75A

Down-regulated or lower (250):
WDR46, CAMKV, CENPS-CORT, PIK3AP1, WNT11, RP11-120B7.1, AMH, CD52, FMNL1, ERRFI1, CHRM4, CD47, LAPTM5, CMTM7, GNAO1, C3orf52, ATP2A3, DOCK2, MORC2, CKMT1B, PROZ, DLGAP3, GNRHR2P1, BIN2, ARID5A,
ETS2, LRRC45, HMOX2, NSFP1, IQSEC2, VAV1, C21orf58, TBXA2R, RASSF5, AC015688.3, SYTL1, COL23A1, TMEM145, RP11-309L24.4, PTPN22, MSN, ACAA1, DGKZ, PDLIM1, THBS1, TMEM198, DYSF, ZNF177, ANKRD19P, IGSF3,
LST1, RP11-9M16.3, UTP14A, CDK5R2, RP11-1280N14.3, LCP2, SELPLG, CNDP2, TOMM34, CYP27B1, MADD, AKAP1, STX3, CACNA2D4, RP11-77K12.1, FMC1-LUC7L2, VASP, TUFT1, C2CD2L, JAG1, SMARCD2, THEM4, TRIM26, SCNM1, CORO6,
PPP1R16B, PPM1F, KCNQ1, OAZ3, TSPOAP1, AIFM1, KATNB1, EPHB6, SRPRB, CSF3R, BCAP31, CASKIN2, LPCAT1, ACOT7, RPL24P4, MANEAL, PSD, PRPF19, PDE9A, GPHRA, NIM1K, PPP1R18, HEPH, MAP3K3, ECE1,
AR, RP11-599J14.2, HYOU1, TLX1, RP11-215A21.2, LINC02693, SIRT7, GMFG, MOB3A, CITED2, GGT5, SYP, TEX261, SLC25A19, ARVCF, TRIM67, HSPA1B, LTV1, NDUFV3, SGF29, GALK1, NPM1P31, ANXA6, ALYREF, RPL23P2,
CTD-2132N18.3, SLC27A3, SEC11C, TPD52L1, RP5-1022E24.6, FAM107B, NFASC, CCDC112, PTGS1, PYROXD2, GPAT3, RAB32, TGFBR2, SMAD6, SLC5A6, RELT, CD3E, NHERF1, FOSL2, LCAT, ITM2A, TPK1, POGLUT2, RIPOR2, NIPSNAP2,
RUMY3, ANKEF1, SCPEP1, PLA2G4B, DOP1B, TOR3A, ATP8B4, RFLNB, INTS15, CAVIN1, FCER1G, ACTL8, SLC5A2, SEMA4F, SCRT2, IFITM1, RRP9, LIX1L, PPIP5K1, MATK, GALNT4, STMN3, SSH1, TLNRD1, ITGB5,
RP11-22B23.2, SPI1, FEV, CYRIA, FLNA, IFT57, PAQR4, MYH9, POC1B, TEPSIN, SNX18P4, FBXO6, STEAP3, AP1S3, STOX1, ARTN, S100A10, RP11-134F2.8, VIPR1, SNRPEP4, PTPRCAP, TIPE2, CORO7-PAM16, ENGASE, ARHGAP19-SLIT1,
EMX1, ANKH, CACNA2D2, MAPK11, TCHP, SOHLH2, PSMC5, MPC1, ELL3, NAV1, AKAP6, CD300A, EXOC3L2, PTPN18, IFITM2, SYN1, PM20D2, NCR3, PLCH1, WAS, NUTM2A, SP7, APLN, APOBR, NBPF12,
CRYBA2, TSEN54, TRIM17, LTB, LRCH4, TDRKH, CCDC92, RP11-598P20.5, RP11-497H16.5, POLR3C, RHOB, ANKRD13B, CDIP1, RBM8A, DGAT2, MUTYH, CKMT1A, KLHL6, RPS23P8, TRBC1, CPLX1, VPS36, RAB39A, SAMSN1, ARHGAP9
